Gene set: Nevirapine_NCI-H23
Species: Homo sapiens
Database: Harmonizome dataset Tahoe Therapeutics Tahoe 100M Perturbation Atlas
Description: Nevirapine perturbation in NCI-H23 cell line (Tahoe Therapeutics)
Set type: drug perturbation
Association: gene-drug perturbation associations by differential expression of gene following drug perturbation
Measurement: gene expression by RNA-seq

Increased expression (100):
- THSD4 (thrombospondin type 1 domain containing 4)
- RAD51B (RAD51 paralog B)
- AKAP12 (A-kinase anchoring protein 12)
- HSP90AB1 (heat shock protein 90 alpha family class B member 1)
- IGF1R (insulin like growth factor 1 receptor)
- CSDE1 (cold shock domain containing E1)
- GRAMD1B (GRAM domain containing 1B)
- VCL (vinculin)
- CSGALNACT1 (chondroitin sulfate N-acetylgalactosaminyltransferase 1)
- TANC2 (tetratricopeptide repeat, ankyrin repeat and coiled-coil containing 2)
- CCDC200 (coiled-coil domain containing 200)
- RPL3 (ribosomal protein L3)
- MCL1 (MCL1 apoptosis regulator, BCL2 family member)
- CCNL1 (cyclin L1)
- PLEC (plectin)
- HNRNPA2B1 (heterogeneous nuclear ribonucleoprotein A2/B1)
- CDK17 (cyclin dependent kinase 17)
- EML4 (EMAP like 4)
- PDE4D (phosphodiesterase 4D)
- TAS2R14 (taste 2 receptor member 14)
- SMAD3 (SMAD family member 3)
- STAT1 (signal transducer and activator of transcription 1)
- EEF2 (eukaryotic translation elongation factor 2)
- FNDC3B (fibronectin type III domain containing 3B)
- HNRNPH1 (heterogeneous nuclear ribonucleoprotein H1)
- PDE10A (phosphodiesterase 10A)
- YWHAE (tyrosine 3-monooxygenase/tryptophan 5-monooxygenase activation protein epsilon)
- ZFAND3 (zinc finger AN1-type containing 3)
- RBM39 (RNA binding motif protein 39)
- SMURF2 (SMAD specific E3 ubiquitin protein ligase 2)
- TPM4 (tropomyosin 4)
- ITPR2 (inositol 1,4,5-trisphosphate receptor type 2)
- HMGA2 (high mobility group AT-hook 2)
- SFPQ (splicing factor proline and glutamine rich)
- DOCK5 (dedicator of cytokinesis 5)
- HNRNPD (heterogeneous nuclear ribonucleoprotein D)
- PHLDB2 (pleckstrin homology like domain family B member 2)
- EXOC4 (exocyst complex component 4)
- MED13L (mediator complex subunit 13L)
- AGAP1 (ArfGAP with GTPase domain, ankyrin repeat and PH domain 1)
- SYNCRIP (synaptotagmin binding cytoplasmic RNA interacting protein)
- RRM2 (ribonucleotide reductase regulatory subunit M2)
- AHNAK (AHNAK nucleoprotein)
- TRIP12 (thyroid hormone receptor interactor 12)
- LPP (LIM domain containing preferred translocation partner in lipoma)
- KCNQ5 (potassium voltage-gated channel subfamily Q member 5)
- ITGB1 (integrin subunit beta 1)
- PITPNC1 (phosphatidylinositol transfer protein cytoplasmic 1)
- RERE (arginine-glutamic acid dipeptide repeats)
- NCOA7 (nuclear receptor coactivator 7)
- ERRFI1 (ERBB receptor feedback inhibitor 1)
- AFF3 (ALF transcription elongation factor 3)
- FMNL2 (formin like 2)
- NCOR2 (nuclear receptor corepressor 2)
- PRKDC (protein kinase, DNA-activated, catalytic subunit)
- ITSN1 (intersectin 1)
- DIAPH2 (diaphanous related formin 2)
- AKT3 (AKT serine/threonine kinase 3)
- HNRNPA1 (heterogeneous nuclear ribonucleoprotein A1)
- BTBD9 (BTB domain containing 9)
- GNB1 (G protein subunit beta 1)
- FAM168A (family with sequence similarity 168 member A)
- DENND1A (DENN domain containing 1A)
- AP1S3 (adaptor related protein complex 1 subunit sigma 3)
- NUMA1 (nuclear mitotic apparatus protein 1)
- HNRNPA3 (heterogeneous nuclear ribonucleoprotein A3)
- SSH2 (slingshot protein phosphatase 2)
- HSPA5 (heat shock protein family A (Hsp70) member 5)
- RPTOR (regulatory associated protein of MTOR complex 1)
- LRRFIP1 (LRR binding FLII interacting protein 1)
- VMP1 (vacuole membrane protein 1)
- PCBP2 (poly(rC) binding protein 2)
- SHANK2 (SH3 and multiple ankyrin repeat domains 2)
- ATXN1 (ataxin 1)
- ANP32E (acidic nuclear phosphoprotein 32 family member E)
- MYH9 (myosin heavy chain 9)
- SEMA4B (semaphorin 4B)
- TBL1XR1 (TBL1X/Y related 1)
- FLNA (filamin A)
- ANKRD11 (ankyrin repeat domain 11)
- PRRC2B (proline rich coiled-coil 2B)
- TNRC18 (trinucleotide repeat containing 18)
- IMMP2L (inner mitochondrial membrane peptidase subunit 2)
- OSMR (oncostatin M receptor)
- AKAP13 (A-kinase anchoring protein 13)
- NFE2L1 (NFE2 like bZIP transcription factor 1)
- RSRC1 (arginine and serine rich coiled-coil 1)
- NF1 (neurofibromin 1)
- LRPPRC (leucine rich pentatricopeptide repeat containing)
- BIRC6 (baculoviral IAP repeat containing 6)
- ZC3HAV1 (zinc finger CCCH-type containing, antiviral 1)
- DDX5 (DEAD-box helicase 5)
- MACF1 (microtubule actin crosslinking factor 1)
- ZNFX1 (zinc finger NFX1-type containing 1)
- USP22 (ubiquitin specific peptidase 22)
- WWOX (WW domain containing oxidoreductase)
- OGT (O-linked N-acetylglucosamine (GlcNAc) transferase)
- SLC4A7 (solute carrier family 4 member 7)
- CLDN1 (claudin 1)
- THADA (THADA armadillo repeat containing)

Decreased expression (100):
GAPDH, TFPI2, KTN1, PABPC1, SLC2A3, NIPBL, HSP90B1, PTMA, PRRC2C, ZNF638, ANKRD12, TM4SF1, WSB1, SMC4, PHIP, EGR1, RPS15, RPL26, PRKRIP1, ATP1B3, RPS21, GOLGA4, ACTG1, AKAP9, MYL12B,
RPS8, RPL5, CBX3, RPLP1, RPS29, GOLGB1, HERC4, RPL11, RBM25, GCC2, STC1, LMAN1, PLCB4, RPL8, KDM7A, KIF5B, WNK1, RB1CC1, NUFIP2, RPL36, SEPTIN7, MKI67, SSB, ASH1L, FER,
RPL37A, RPS2, DCAF7, ZC3H13, ZBTB20, ZNF654, SERBP1, TUBA1B, PPFIA1, BBX, TAX1BP1, RTN4, AFF4, PPME1, IGF2, RPL28, RPL37, SRSF11, RPL38, GOLT1B, MYPN, RPL17-C18orf32, AHCYL1, TPR, SCAF11,
MAPK1IP1L, RPS6, ATP5F1B, MT2A, PPP4R3B, EXOC6B, RPL19, RPL9, OGA, PCLO, MAP3K2, KDM2A, GPHN, MYL12A, ACTR2, CHIC2, PREPL, SEC22A, RECQL, RPL32, AVL9, SET, WAC, HMGA1, WDR45B
